Organism: Homo sapiens
Source: Enrichr library RNAseq Automatic GEO Signatures Human
Set type: genes differentially expressed between conditions of a GEO RNA-seq study

Up-regulated or higher (250):
ABCE1, ABITRAM, ABLIM2, ABO, AC009022.1, AC010970.2, AC068134.10, AC241377.1, ACSL3, ADAMTS3, ADRA2A, AK4, AKAP12, AL034550.1, AL365181.1, ALDH1L2, ALMS1P1, ANK2, ANKRD18DP, ANKRD20A2P, ANKRD30B, AP000769.1, AP002962.1, ARMC3, ASNS,
ATG7, B2M, B3GNT5, BIRC3, BRCA1, BTG2, C16orf46, C20orf202, CALB2, CALM2P2, CATSPER2, CCDC34, CCDC39, CCNE1, CD226, CDYL2, CENPN, CENPU, CFAP61, CH17-64J14.4, CHRNA2, CHURC1-FNTB, COL19A1, CPM, CTC-359D24.3,
CTC-428G20.1, CTD-2192J16.17, CTD-2369P2.12, CTSS, CYGB, CYP4F30P, CYP4F8, CYP7B1, DDHD2, DDIAS, DDX18, DDX21, DGKI, DHFRP1, DNAJB13, DOCK5, DOCK8, DRD5, EIF5B, ELL3, ENO1P4, EPRS1, ERLIN1, FKBP5, FOXP3,
GARS1, GATD3, GCLM, GGNBP1, GNB4, GPAT3, GPCPD1, GPR3, GPRC5D, GRM5, GTF2H2C_2, GTF2H3, GTF2IP23, HEG1, HJV, HMGB1P5, HMGN5, HNRNPA3P6, HOMER2, HPSE, HSPA8P4, HSPA9, HSPD1, HTR1D, IARS1,
IFT80, IL6R, IL9R, IMMP2L, ITPR1, KB-226F1.4, KIF21B, KIT, KLRF1, KLRK1, LECT2, LIAS, LOC102724594, LPAL2, LPAR5, LRPPRC, LRRC37A, LRRC8A, LYAR, LYRM7, MAK16, MAOA, MAP9, MASP2, MCCC2,
ME2, MED12L, MINAR1, MORN2, MORN4, MROH7, MSANTD3-TMEFF1, MT-ND6, MTCO1P28, MYADM, NDNF, NDUFAF2, NEDD4L, NEK10, NMD3P1, NOP58, NPIPA5, NPIPB5, NR6A1, NXNL2, OAT, OCRL, ODR4, OSGIN2, PAK1IP1,
PARP9, PCSK5, PDK4, PDZK1P1, PEX5L, PHKA1, PLA2G4B, PMS2P6, PNMA3, POTEE, POU2AF1, POU2AF3, PRLR, PTGIS, PUM3, RAB43P1, RABGGTB, RAPGEF5, RBL1, RBM22P3, RGPD1, RMND1, RP1-130H16.18, RP11-12J10.3, RP11-141C7.2,
RP11-242D8.2, RP11-293I14.2, RP11-343C2.9, RP11-449H3.3, RP11-474D14.2, RP11-490K7.4, RP11-564D11.3, RP11-571M6.15, RP11-574F21.3, RP11-613M10.8, RP11-677M14.5, RP11-724O16.1, RP11-745O10.4, RP11-777F6.3, RP11-834C11.12, RP11-894J14.5, RP4-539M6.19, RP4-635E18.9, RP4-734P14.4, RP5-994D16.12, RPF2, RPP40, RPSAP69, RUMY3, SDAD1,
SDC4, SEMA3E, SERHL2, SHANK3, SIRPB2, SKA1, SLC1A3, SLC23A3, SLC25A35, SLC26A3, SLC60A1, SLC7A9, SMARCA1, SOX21, STC2, STEAP4, STRIP2, SYDE2, TAF1A, TLCD2, TMEM161B, TMEM209, TMEM87A, TMPRSS2, TPM1,
TRGJP, TSGA10, TUBE1, TUNAR, TXNRD1, U2SURP, UBQLN4P1, UGT1A1, UGT1A3, ULK4P2, URGCP-MRPS24, UTP15, VAX2, VWCE, WWC1, XPO4, XXBAC-BCX105D18.9, ZDHHC15, ZNF439, ZNF441, ZNF573, ZNF726, ZNF850, ZNG1A, ZNG1C

Down-regulated or lower (250):
ABHD17A, ABHD17AP5, AC002310.11, AC005943.2, AC008522.1, AC022210.2, AC023283.1, AC129492.1, AC245100.1, AC254944.1, AC255361.1, ACSL5, ADAMTS1, ADAT3, ADCK5, ADGRG3, AHDC1, AJM1, ANTKMT, ANTXR2, ARHGEF3, ARMC5, ARVCF, B4GALNT4, B9D2,
BAHCC1, BATF2, BCAR1, BHLHA15, BICRA, BMF, BMX, BP-2171C21.6, CALHM2, CAMSAP3, CASTOR1, CCDC102A, CCDC8, CD24, CDH10, CDKN1C, CDKN2A, CELF3, CENPS-CORT, CFC1, CH507-9B2.4, CHKB-CPT1B, CLDN3, CLEC11A, CLSTN2,
CNIH2, COX6A1P2, CPLX1, CRISPLD2, CTB-75G16.1, CTC-432M15.3, CTC-459F4.6, CTD-3138B18.4, CX3CL1, CYP2D7, DAPK3, DBN1, DDAH2, DNAAF3, DNAJB7, DYRK1B, EDIL3, EEF1A1P11, EEF1A1P6, EFHD1, EPHA7, ERF, FAM110B, FAM171A2, FBRSL1,
FBXL15, FBXL19, FCGRT, FGL1, FOLH1, FZD2, GABRE, GABRQ, GAL3ST1, GAS2L1, GDF1, GLUL, GPR37, GRIN3A, GS1-114I9.3, GTF2IRD2, H1-10, H2AC25, HABP2, HAGHL, HNRNPA1L3, HOMER3, HOXB13, HOXB8, HSP90AB3P,
HSPB1, HTR1A, IER5L, IGSF9, IKBKGP1, IRF2BPL, IRX5, JOSD2, KBTBD11-OT1, KIF25, KNOP1P5, KRT8P33, LBX2, LIMD2, LLNLF-173C4.2, LRP3, LRRC69, LRRC75B, LRRTM1, MACROD1, MARCKSL1, MAST1, MEMO1P1, MFAP2, MFGE8,
MIB2, MIF, MORF4L1P1, MXD3, MXD4, MYCN, MZT2B, NOP53, NOXA1, NRTN, NTNG1, NYAP1, OBSL1, PALM, PCDH10, PCDH7, PCDHA2, PCDHA7, PCDHB10, PCDHGC4, PCED1B, PCSK1N, PHB1P6, PHETA1, PHLDA2,
PIGY, PKD1P1, PON1, PPM1N, PPP1R3F, PPP3R2, PROB1, PSMC1P1, PTPRCAP, PWWP2B, PYDC1, RAB43, RAD51L3-RFFL, RAMP1, RAVER1, RFX1, RIPOR1, RNF208, RNF225, RP11-1070B7.1, RP11-108O10.8, RP11-120B7.1, RP11-1415C14.3, RP11-162P23.2, RP11-175B9.3,
RP11-302B13.1, RP11-330M2.4, RP11-408P14.1, RP11-458D21.5, RP11-466H18.1, RP11-468E2.2, RP11-500M8.7, RP11-565P22.6, RP11-618P17.4, RP11-757O6.6, RP11-864I4.1, RP11-864N7.2, RP11-927P21.7, RP11-958N24.1, RP13-582O9.6, RPL12P4, RPL13AP7, RPL23AP74, RPL35P1, RPL36A-HNRNPH2, RPL7AP6, RPL7P1, RPL7P9, RPL8, RPRML,
RPS11P5, RPS15, RPS3AP34, RTN4RL1, RUNX2, SBNO2, SCAND1, SELENOM, SELENOO, SEMA3G, SEMA6B, SEMA6C, SERINC4, SIX5, SLC22A17, SLC45A1, SPECC1L-ADORA2A, SPSB4, SULF1, SYT4, TBX22, TCP11L2, TEAD2, TGFBR3L, TIGD5,
TM9SF1, TMEFF1, TMEM132A, TMEM238, TMUB1, TNRC18, TRIM46, TTYH3, U2AF1, ULK1, UNC5C, VAV3, VPS51, YPEL3, ZBTB12, ZBTB45P2, ZNF219, ZNF358, ZNF444, ZNF503, ZNF579, ZNF653, ZNF668, ZNF837, ZNHIT2

Set: Canonical Non-Canonical Roles Variant GSE94013 5
Study: GSE94013
